Gene set: WNK1
Species: Homo sapiens
Database: Harmonizome dataset LINCS L1000 CMAP CRISPR Knockout Consensus Signatures
Description: WNK lysine deficient protein kinase 1. This gene encodes a member of the WNK subfamily of serine/threonine protein kinases. The encoded protein may be a key regulator of blood pressure by controlling the transport of sodium and chloride ions. Mutations in this gene have been associated with pseudohypoaldosteronism type II and hereditary sensory neuropathy type II. Alternatively spliced transcript variants encoding different isoforms have been described but the full-length nature of all of them has yet to be determined.[provided by RefSeq, May 2010] (NCBI Entrez Gene Database, 65125)
Link: https://ncbi.nlm.nih.gov/gene/65125
Set type: gene perturbation
Association: gene-gene associations by differential expression of gene A following perturbation of gene B
Measurement: gene expression by L1000 assay

Increased expression (250):
S100A8, S100A9, DNMT3A, AQP3, SLPI, S100P, GJA1, CYP4B1, HSPA1A, KRT7, RND3, TRIM29, CTNND1, NAMPT, KRT14, ISG15, TACSTD2, KRT17, GLOD4, LYPD3, IFI27, BASP1, IFI6, IFI44L, GADD45A,
RTN2, NFATC3, S100A2, FXYD3, RIN2, MT1X, SERPINB5, ALOX5, MX1, IRS2, CD9, GPRC5A, RGCC, CNN3, CHI3L1, H2BC5, MYBPC1, THBD, DDX3X, ALOX5AP, CLCA2, TP63, KRT5, EMP2, LRP4,
EZR, SPTBN1, INHBB, CFD, EMP1, PERP, RGS4, PLK2, COMT, IL1B, GPNMB, CDKN1A, KLF5, GRN, DST, SOX9, CNTN1, IFIT1, XIC, BCL3, FABP4, TNNT1, KRT15, APOD, IER5,
SIK1, FABP5, SCPEP1, CA12, USP7, CST6, YBX3, ITGAM, AHNAK2, MYO1B, PPL, S100A12, KRT1, PLXNA1, EPHA2, JMJD6, MKNK2, C14orf132, SRGN, MVP, IFRD1, ACTN1, CSTA, HSPH1, SPRY2,
JAG1, MINK1, KRT23, STC2, CSRP2, XAF1, H1-2, BAG3, CD55, MLPH, OPN3, TMEM45A, OAS3, COL5A1, S100A7, PIK3CA, IGFBP4, G0S2, C1QB, DEFA4, LIMK2, NDRG4, INHBA, BTG1, TPD52L1,
DNAJB1, CXCL13, HMOX1, EGFL6, DDAH1, CCN3, COCH, LTF, NEBL, CXCL8, KRT6A, TGM2, UBE2L6, STAT1, CEACAM6, TAPBP, ANXA3, PITX3, SOX4, TACC2, SERPINH1, SERPINB4, FTH1, S100A14, MID1IP1,
RNF167, FN1, CRISP3, NT5E, CD44, LAMB3, WASL, DKK1, SCEL, OSBPL3, STUB1, SFN, DSP, MICAL1, ECM1, PKP1, IFI30, AKAP9, PPP4R3A, GEM, BAZ1A, MID1, IRF7, MGLL, S100A11,
KRT16, CTSH, PTP4A1, INPP4B, ETHE1, SPRR1B, ITGB2, NRCAM, RGS20, FOXG1, SERPING1, SATB2, DNAJA1, FAT1, GM2A, ZNF185, LOC105375355, CALML3, FGG, PTPRE, DMXL2, H2BC12, CHN1, EPS8L2, TRIM22,
HMGA1, SLC2A1, SEC14L1, IGF2R, HSPB8, UBE2G1, LIMCH1, SMC1A, NADK, LY6D, ITGB4, IL1RN, SASH1, FADS1, LEF1, HSPA2, KRT10, MIR22HG, FLRT3, CD58, ACOT13, HMGCS1, ZNF195, SLC20A1, USP18,
IFIT3, RHCG, PI3, TUBA4A, SQSTM1, ATP6V1H, CD14, SRD5A1, CSRP1, PNMA2, SLC14A1, IRF9, MAFB, FSCN1, RAB9A, TNFAIP2, FBLN1, TDO2, GRB7, DYSF, GSR, TAP1, DSC2, GLRX, CTSL

Decreased expression (249):
TM9SF3, GAPDH, PROM1, PTK2, ALDH1A1, TATDN2, CPVL, IARS2, CASP10, SFRP1, TFF1, CHN2, IFRD2, CDC20, PRKACB, NUCKS1, RPS4Y1, AKR7A2, MDFIC, LPAR6, AKR7A3, HMGB2, CEP55, ENPP1, TFPI,
PDIA3, GIMAP6, GLIPR1, TMEM38B, TCTN3, VNN1, CD40, RPS5, NDFIP1, KCNJ16, ASF1B, HS3ST1, ZDHHC6, PDGFC, GATA6, RBM3, UGT2A3, AK4, ADCY3, CFH, TXNIP, ALDH18A1, ALDH1A2, HELLS, DUT,
GOLM1, RGS5, MAGT1, KRCC1, TACC1, ATP5MC2, DHTKD1, IL16, ESR1, SPTLC1, SFRP4, PCSK1N, KIF20A, PSMC3, HOXC6, SPINK2, TXNDC9, LGALS13, SHLD2, CA9, NUP37, GLO1, ZNF189, CADM1, PLN,
ANP32B, PDZK1IP1, LSM3, GNPTAB, FRZB, LGALS1, NUP43, CDCA3, NAT1, RPP30, RBPMS, EPCAM, EIF1AY, BBX, HTR2B, COX15, RPA3, HS3ST3A1, SELENOW, SLC2A4RG, CBX3, CHEK2, RAD23B, COL1A2, ABCB1,
GTSE1, COBLL1, TBC1D12, AMD1, TFF2, RPL13, POLA2, DUOX2, PSRC1, ZNF587, LAPTM4B, CRBN, PDZK1, CCNA2, PGAM1, BMP6, ID1, PEG3, CXCL12, SPC25, ACTB, SLAMF7, TMEM14B, PRKCQ, PAK1,
TMED2, PRC1, FOXF1, DCLRE1A, IL27RA, TM4SF4, NAAA, TMT1A, NTS, TMEM165, ZBTB20, THYN1, CLU, ECHS1, NKX2-2, SLC26A2, CD1E, PER3, SPON1, ADD3, CCR5, SFPQ, CGA, REG3A, HMGN2,
FGFR1, NPR3, DHCR7, NHERF1, HADHA, NCAPG2, GIMAP4, ANP32E, CCNG1, TROAP, TENT5C, TRAPPC4, ZNF148, MYRF, COL2A1, CD96, REXO5, KIF11, IARS1, ADAM28, DNAJC22, F3, ACVR1, GPR171, CLEC10A,
P2RY14, GINS2, ASPM, UBE2E1, GTPBP8, HOXB6, CFI, HAT1, RPL29, HNMT, TRMT2B, VPS35, ESD, TCF21, SEC13, CPE, PBK, VCAN, NEMP1, RNF144A, GEMIN2, DDOST, SLC16A1, SLCO3A1, ABHD10,
RNASEH2A, USP1, AGPAT5, PFDN5, RPS26, OAT, SLC25A15, DHFR, G3BP2, C7, IMPDH2, SRP9, ZNF721, CD2, ASRGL1, AZF1, COQ2, CXCL5, ATP5MG, TACC3, GZMM, BTNL8, MANEA, HYOU1, COL4A6,
STMN1, ZSCAN18, SHTN1, LGALS2, SLC35A5, CRTAM, RCBTB2, SF3B5, SLC4A4, ADGRG6, IFT52, PLCL2, ARL6IP1, LBR, HNRNPU, TG, ANPEP, LTA4H, ABCC4, ANXA13, TNFSF4, DNTT, CDCA4, MAN2A1
